# CPC014 HA1E 6H-stock1s-53863-10.0

Organism: Homo sapiens
Source: Enrichr library LINCS L1000 Chem Pert
Set type: genes differentially expressed after treatment with a drug or compound
Resource: https://clue.io/

Up-regulated or higher (134):
HIGD2A, C5, ANAPC13, AGRN, ARHGAP35, DTL, CCL25, IL27RA, ECEL1, GPC1, VWA7, TCP10L3, DICER1, ABI3BP, TBC1D1, BCL2L10, ARHGEF3, GRN, DSP, UBE2C, FAIM, CRTC1, ZNF586, ELK4, CDK10,
MLEC, ZNF16, CTF1, ARL6IP1, HSD17B11, DHTKD1, EDA, CPD, CDC5L, TAF4, CCR9, HNF4G, PTN, FBXL12, MT1G, HSPH1, FOXC2, RHO, CORO1A, SIRT3, PPFIBP1, DVL1, KRT10, GTF2H3, BSPRY,
GPR22, AURKA, ABI2, PPP1R17, CALM3, CEP76, NPDC1, AP2S1, DHRS12, POU5F1P4, NBR1, ETV2, PARD3, NPY, PLCE1, DTNA, KLF3-AS1, CLDN7, OTULINL, GNAI2, HIC2, ERAL1, ADH5, MAP2K2, HIGD1B,
IKZF1, EIF1AX, MPIG6B, PTMA, COL1A1, HOMER2, CD93, AAMDC, ECD, REG1CP, GPR107, HADH, MEIS3P1, MELK, PAX4, UBE3B, CLIP1, GTPBP1, TANK, MICALL1, PHGDH, NKAPD1, PKP3, GUCY1B1, OR10H2,
ARHGDIA, FLJ42627, ABCA4, HSP90B1, AK2, COLQ, NREP, HEMK1, HAVCR1, E2F2, NCR3, AAK1, MNAT1, MTMR7, ADCYAP1, CFH, TRIM13, PTK2B, DCAF11, CSF3R, NOTCH1, KCND2, MPC2, HLF, CACNA1G,
PRX, TLCD3A, HIPK3, LAP3, EN1, AASS, RHOV, EPOR, BIRC2

Down-regulated or lower (96):
ABCA8 ABCE1 ABCG1 ACAT1 ACOX1 ADGRB3 AICDA ALX4 API5 ARFIP1 ARHGAP25 ARID3B ARL1 ARRB2 ASAH1 ATF6 ATG3 ATP5MJ ATP6V1D ATXN7L1 AXIN1 BABAM2 BCAT1 BLMH CABP1
CACNA1I CACNB1 CALM1 CAPNS1 CAPRIN1 CBX8 CDC42BPA CDR1 CHD7 CHRNB1 CISD1 CLEC7A COPB2 CPNE6 CPOX CPSF1 CTSE CYP2A7 CYP2C9 CYP7B1 DDX3X DEGS1 DEK DHRS9 DOC2B
DPP6 DYNLL1 EED EGFR EGR1 EIF5A ETV5 EYA2 GAD2 GGA1 GNA12 GTF2E2 H2AC16 HAND2 HGSNAT HLA-DRB6 HROB IMPDH1 INPP1 KIF14 KRT8P12 LINC00652 LPGAT1 LRPAP1 MAPKAPK2
NALF2 NR2C2 OR10J1 OXCT1 PIK3R4 PLSCR1 POP4 PTMA RAI14 RECK RPN1 RTN2 SCARB1 SLF2 SMNDC1 STAT5B TMEM109 TP53BP2 TWF2 UFM1 ZNF274
